Organism: Homo sapiens
Source: Harmonizome dataset Carcinogenome Chemical Perturbation Carcinogenicity Signatures
Set type: small molecule perturbation
Association: gene-small molecule perturbation associations by differential expression of gene following small molecule perturbation
Measurement: gene expression by L1000 assay

Increased expression (3):
PPARG ACAA1 MMP1

Decreased expression (11):
- CDKN1B (cyclin dependent kinase inhibitor 1B)
- TARBP1 (tRNA guanosine 2 -O-methyltransferase TARBP1)
- SNCA (synuclein alpha)
- PTK2 (protein tyrosine kinase 2)
- PCCB (propionyl-CoA carboxylase subunit beta)
- DNAJB6 (DnaJ heat shock protein family (Hsp40) member B6)
- GRWD1 (glutamate rich WD repeat containing 1)
- BASP1 (brain abundant membrane attached signal protein 1)
- RPA3 (replication protein A3)
- PFN1 (profilin 1)
- ATP11B (ATPase phospholipid transporting 11B (putative))

Gene set: CRCGN015_MCF10A.TP53.M_24H:G10
n-nitrosopyrrolidine 105.01 um perturbation at 24 h in MCF10A.TP53.M (Carcinogenome)
